Organism: Homo sapiens
Source: Enrichr library LINCS L1000 Chem Pert
Set type: genes differentially expressed after treatment with a drug or compound
Resource: https://clue.io/

Up-regulated or higher (82):
- SRGN (serglycin)
- PLP1 (proteolipid protein 1)
- HNF4A (hepatocyte nuclear factor 4 alpha)
- RFPL2 (ret finger protein like 2)
- ATP2C1 (ATPase secretory pathway Ca2+ transporting 1)
- FAM13B (family with sequence similarity 13 member B)
- PTPN13 (protein tyrosine phosphatase non-receptor type 13)
- DENND5B (DENN domain containing 5B)
- JUN (Jun proto-oncogene, AP-1 transcription factor subunit)
- NPHS1 (NPHS1 adhesion molecule, nephrin)
- C5 (complement C5)
- CD47 (CD47 molecule)
- ART1 (ADP-ribosyltransferase 1)
- CCDC93 (CCC complex scaffolding subunit CCDC93)
- PLXNB1 (plexin B1)
- ADH5 (alcohol dehydrogenase 5 (class III), chi polypeptide)
- ALDH18A1 (aldehyde dehydrogenase 18 family member A1)
- ZFAND5 (zinc finger AN1-type containing 5)
- NPHS2 (NPHS2 stomatin family member, podocin)
- SPPL2B (signal peptide peptidase like 2B)
- DNAH9 (dynein axonemal heavy chain 9)
- HNRNPA3 (heterogeneous nuclear ribonucleoprotein A3)
- CCNC (cyclin C)
- SGF29 (SAGA complex associated factor 29)
- IQCH (IQ motif containing H)
- C2CD5 (C2 calcium dependent domain containing 5)
- CD40 (CD40 molecule)
- RIPOR1 (RHO family interacting cell polarization regulator 1)
- SLC38A6 (solute carrier family 38 member 6)
- ZNF512B (zinc finger protein 512B)
- PHKB (phosphorylase kinase regulatory subunit beta)
- SYK (spleen associated tyrosine kinase)
- PPIB (peptidylprolyl isomerase B)
- FAM149B1 (family with sequence similarity 149 member B1)
- PPIC (peptidylprolyl isomerase C)
- PPID (peptidylprolyl isomerase D)
- EMC7 (ER membrane protein complex subunit 7)
- IGFBP1 (insulin like growth factor binding protein 1)
- TESK1 (testis associated actin remodelling kinase 1)
- MNAT1 (MNAT1 component of CDK activating kinase)
- CTBP2 (C-terminal binding protein 2)
- PRX (periaxin)
- CERS4 (ceramide synthase 4)
- PLXDC1 (plexin domain containing 1)
- CCDC81 (coiled-coil domain containing 81)
- RIMS2 (regulating synaptic membrane exocytosis 2)
- DCTD (dCMP deaminase)
- ARID5B (AT-rich interaction domain 5B)
- CHML (CHM like Rab escort protein)
- KIF5B (kinesin family member 5B)
- NUDT7 (nudix hydrolase 7)
- TRIM13 (tripartite motif containing 13)
- NQO2 (N-ribosyldihydronicotinamide:quinone dehydrogenase 2)
- LFNG (LFNG O-fucosylpeptide 3-beta-N-acetylglucosaminyltransferase)
- CDK17 (cyclin dependent kinase 17)
- TGFB2 (transforming growth factor beta 2)
- BTBD2 (BTB domain containing 2)
- CLCNKB (chloride voltage-gated channel Kb)
- ANP32A (acidic nuclear phosphoprotein 32 family member A)
- FBXO9 (F-box protein 9)
- CARMIL1 (capping protein regulator and myosin 1 linker 1)
- HMX1 (H6 family homeobox 1)
- SLC29A1 (solute carrier family 29 member 1 (Augustine blood group))
- CYP3A43 (cytochrome P450 family 3 subfamily A member 43)
- CEP76 (centrosomal protein 76)
- CBX3 (chromobox 3)
- DYNC2LI1 (dynein cytoplasmic 2 light intermediate chain 1)
- TBC1D1 (TBC1 domain family member 1)
- ZNF443 (zinc finger protein 443)
- AP2S1 (adaptor related protein complex 2 subunit sigma 1)
- GNRHR (gonadotropin releasing hormone receptor)
- CACNG5 (calcium voltage-gated channel auxiliary subunit gamma 5)
- CLDN7 (claudin 7)
- AMDHD2 (amidohydrolase domain containing 2)
- SLC22A1 (solute carrier family 22 member 1)
- CINP (cyclin dependent kinase 2 interacting protein)
- PLS3 (plastin 3)
- RFX1 (regulatory factor X1)
- HEMK1 (HemK methyltransferase 1, mitochondrial release factors N(5)-glutamine)
- UBQLN2 (ubiquilin 2)
- BTBD3 (BTB domain containing 3)
- GPR22 (G protein-coupled receptor 22)

Down-regulated or lower (55):
GABRR2, FZR1, DNAJC9, ABHD5, SIRT3, BRD4, ZSCAN16, DHRS2, NRTN, IFT74, ZYX, CYP1A1, ZNF783, EEF1D, CORO1A, ALG6, DNAJC22, ANK2, ZNHIT2, ASB1, CTSD, HOXB8, DRD1, DCAF7, ZNHIT6,
ATP6V0E1, ZNF79, AOAH, C2, IGHM, ZNF586, HLTF, ZSCAN12, HSPH1, ADCY2, UBE2L6, PEX11A, NRSN2, AURKA, ZNF787, OLFML2B, HCG4B, APRT, CTSS, CD84, SYNRG, CFLAR, PVR, ZNHIT3, LAMP5,
FNDC3A, KCNK15, NPR2, MELK, NR0B1

Gene list: CPC006 NCIH596 6H-chr 2797-80.0
